# CPC003 PC3 24H-flavokawain b-10.0

Organism: Homo sapiens
Source: Enrichr library LINCS L1000 Chem Pert
Set type: genes differentially expressed after treatment with a drug or compound
Resource: https://clue.io/

Up-regulated or higher (41):
NR0B2, UBAP2L, PPP1R14B, AHNAK, REEP4, ITGA2B, RAD50, NQO2, SMC1A, RREB1, CCND2, FUT1, ADRA1A, SSTR3, XK, PRX, TBC1D1, BNC2, SPINK2, NPEPL1, RGS5, C1QA, NR0B1, EPHX2, MARCKS,
TNFAIP8, SERPINB13, C1QB, IDS, PLXNA1, PKLR, EPB41L2, STUM, BBS4, LIMCH1, EPS8L1, CASP1, RPA1, SOX11, SMYD3, PTK2B

Down-regulated or lower (24):
ACSBG1, AFF1, AKR1C1, ALDH4A1, ALDH7A1, ALMS1, ASAP3, ASMT, ATP2A3, BHLHE40, CCDC33, CCDC40, CCND1, DCP1A, DHX9, DLEC1, DUSP3, GRIN1, KRT31, MYL9, PDE4DIP, RRN3, ZNF862, ZNF91
